Organism: Homo sapiens
Source: Harmonizome dataset Carcinogenome Chemical Perturbation Carcinogenicity Signatures
Set type: small molecule perturbation
Association: gene-small molecule perturbation associations by differential expression of gene following small molecule perturbation
Measurement: gene expression by L1000 assay

Increased expression (22):
HOXA5, AKT1, FPGS, SPAG4, KLHDC2, C5, PDLIM1, GFOD1, ADO, FZD7, MEF2C, ECH1, HOXA7, HOXA4, TSKU, APOE, PYGL, RTL10, THTPA, CASP3, GSTM2, SFTPB

Decreased expression (19):
IER3, DUSP6, MT1X, HMGA2, PUF60, TNFRSF21, SOX17, FAT1, CETN3, LOC124907782, INPP1, GNG11, SLC35F2, MAFF, HSD17B11, CNDP2, NUDT9, UGDH, JAM3

Set: CRCGN015_HEPG2_48H:J12
tretinoin 11.14 um perturbation at 48 h in HEPG2 (Carcinogenome)
